Organism: Homo sapiens
Source: Harmonizome dataset Tahoe Therapeutics Tahoe 100M Perturbation Atlas
Set type: drug perturbation
Association: gene-drug perturbation associations by differential expression of gene following drug perturbation
Measurement: gene expression by RNA-seq

Increased expression (100):
- NRG1 (neuregulin 1)
- ASPH (aspartate beta-hydroxylase)
- EXT1 (exostosin glycosyltransferase 1)
- HMGA2 (high mobility group AT-hook 2)
- ZSWIM6 (zinc finger SWIM-type containing 6)
- GLIS3 (GLIS family zinc finger 3)
- HIVEP2 (HIVEP zinc finger 2)
- INTS6 (integrator complex subunit 6)
- AEBP2 (AE binding protein 2)
- EFNA5 (ephrin A5)
- LIMCH1 (LIM and calponin homology domains 1)
- DCBLD2 (discoidin, CUB and LCCL domain containing 2)
- RAI14 (retinoic acid induced 14)
- KCNMA1 (potassium calcium-activated channel subfamily M alpha 1)
- VCL (vinculin)
- RASAL2 (RAS protein activator like 2)
- SEMA4A (semaphorin 4A)
- PALLD (palladin, cytoskeletal associated protein)
- HERC4 (HECT and RLD domain containing E3 ubiquitin protein ligase 4)
- CRIM1 (cysteine rich transmembrane BMP regulator 1)
- SLC35F3 (solute carrier family 35 member F3)
- CDH11 (cadherin 11)
- SAMD4A (sterile alpha motif domain containing 4A)
- LRMDA (leucine rich melanocyte differentiation associated)
- PITPNC1 (phosphatidylinositol transfer protein cytoplasmic 1)
- BICD1 (BICD cargo adaptor 1)
- LOXL2 (lysyl oxidase like 2)
- KCNQ5 (potassium voltage-gated channel subfamily Q member 5)
- TAS2R14 (taste 2 receptor member 14)
- SYT1 (synaptotagmin 1)
- NTN4 (netrin 4)
- SLC5A3 (solute carrier family 5 member 3)
- DNAH5 (dynein axonemal heavy chain 5)
- PLCB1 (phospholipase C beta 1)
- TMEM156 (transmembrane protein 156)
- MAML2 (mastermind like transcriptional coactivator 2)
- AGPAT4 (1-acylglycerol-3-phosphate O-acyltransferase 4)
- HIPK2 (homeodomain interacting protein kinase 2)
- IMMP2L (inner mitochondrial membrane peptidase subunit 2)
- RANBP17 (RAN binding protein 17)
- TRIO (trio Rho guanine nucleotide exchange factor)
- SVIL (supervillin)
- SFTPA2 (surfactant protein A2)
- ATF6 (activating transcription factor 6)
- IFI44L (interferon induced protein 44 like)
- STC2 (stanniocalcin 2)
- AKAP12 (A-kinase anchoring protein 12)
- TSHZ2 (teashirt zinc finger homeobox 2)
- DST (dystonin)
- RIGI (RNA sensor RIG-I)
- SEPTIN9 (septin 9)
- GOLGB1 (golgin B1)
- DNAH14 (dynein axonemal heavy chain 14)
- TNS3 (tensin 3)
- PRKCA (protein kinase C alpha)
- ZBTB20 (zinc finger and BTB domain containing 20)
- LTBP1 (latent transforming growth factor beta binding protein 1)
- DUSP16 (dual specificity phosphatase 16)
- NHS (NHS actin remodeling regulator)
- ABL2 (ABL proto-oncogene 2, non-receptor tyrosine kinase)
- EXOC4 (exocyst complex component 4)
- CLIP2 (CAP-Gly domain containing linker protein 2)
- HSPA8 (heat shock protein family A (Hsp70) member 8)
- PDLIM5 (PDZ and LIM domain 5)
- ABR (ABR activator of RhoGEF and GTPase)
- PLEKHA5 (pleckstrin homology domain containing A5)
- ATXN1 (ataxin 1)
- ZC3H12C (zinc finger CCCH-type containing 12C)
- RABGAP1L (RAB GTPase activating protein 1 like)
- EGFR (epidermal growth factor receptor)
- NFATC2 (nuclear factor of activated T cells 2)
- CTBP2 (C-terminal binding protein 2)
- HSP90AA1 (heat shock protein 90 alpha family class A member 1)
- VEGFC (vascular endothelial growth factor C)
- CAMK1D (calcium/calmodulin dependent protein kinase ID)
- SMAD3 (SMAD family member 3)
- DOCK1 (dedicator of cytokinesis 1)
- ITGA2 (integrin subunit alpha 2)
- MCL1 (MCL1 apoptosis regulator, BCL2 family member)
- GPATCH2L (G-patch domain containing 2 like)
- NALF1 (NALCN channel auxiliary factor 1)
- RAD51B (RAD51 paralog B)
- EHBP1 (EH domain binding protein 1)
- EIF4G3 (eukaryotic translation initiation factor 4 gamma 3)
- RFX3 (regulatory factor X3)
- NBEA (neurobeachin)
- MLPH (melanophilin)
- CNIH3 (cornichon family AMPA receptor auxiliary protein 3)
- ZC3HAV1 (zinc finger CCCH-type containing, antiviral 1)
- SOX5 (SRY-box transcription factor 5)
- UBASH3B (ubiquitin associated and SH3 domain containing B)
- NPAS2 (neuronal PAS domain protein 2)
- CCDC138 (coiled-coil domain containing 138)
- GALNT2 (polypeptide N-acetylgalactosaminyltransferase 2)
- CUX1 (cut like homeobox 1)
- AHNAK (AHNAK nucleoprotein)
- OXR1 (oxidation resistance 1)
- AHRR (aryl hydrocarbon receptor repressor)
- NXN (nucleoredoxin)
- FBN1 (fibrillin 1)

Decreased expression (100):
GAPDH, NAMPT, MT2A, RBPJ, CXCL8, ERO1A, HSP90B1, FTH1, HSPA5, PABPC1, PTMA, NDRG1, VIM, HIF1A, PTGS2, FTL, HILPDA, CANX, NUCKS1, ARID4B, ACBD3, RNF145, ZNF292, RTN4, WDR45B,
SEPTIN7, P4HB, CD109, SPAG9, NUP58, TFG, P4HA1, MAP3K2, HELZ, PRRC2C, TMSB10, S100A6, OGA, WAC, UGCG, RPS6, RBM39, UBA6, KMT2E, PGK1, COPA, RICTOR, KDM5B, HSP90AB1, TOP2A,
TM9SF3, PLOD2, MAP4K4, NPEPPS, CENPF, GPRC5A, RAB1A, PCBP2, POLR2A, KMT2C, NEK7, BIRC6, NAP1L1, GOLGA4, SOD2, RAB6A, YWHAZ, PKM, MARCHF6, RNF24, MIS18BP1, CALU, HMGA1, TENT2, RLF,
RPLP1, UBR5, CDC27, PLEKHB2, MAP4K5, RPL12, ANLN, INSIG2, LCORL, UBE2D3, XPO1, PDIA3, SLC2A3, B2M, RHEB, PTPN12, PELO, PHLDA1, DDIT4, ITGB1, CAPZA1, RIOK3, PTPN14, FOSL1, CCNL1

Gene set: Irinotecan_SW 900
Irinotecan perturbation in SW 900 cell line (Tahoe Therapeutics)
